Set: LIN28A KD MOUSE GSE37113 CREEDSID GENE 1751
Species: Mus musculus
Database: Enrichr library TF Perturbations Followed by Expression
Study: GSE37113
Set type: genes differentially expressed after knockdown, knockout, mutation or overexpression of the named gene
Resource: http://www.ncbi.nlm.nih.gov/geo/

Up-regulated or higher (173):
Cd109, Syne2, Cdkn1c, Nr3c2, Kcnd1, Med14, Casq1, Col14a1, Taf9b, Lrit2, Prtg, Flywch1, Trim52, Zic5, Chrna6, Irgm1, Srd5a1, Lrrc8c, Nlrp5, Hapln4, Gnai2, Cdh9, Tspan8, Il2rg, Ccdc87,
Sprr2b, Podxl, Bcl6b, Flnc, Gatm, Hes3, Ifitm3, Icosl, Pou3f1, Rpl39l, Id1, Ccdc125, Coch, Fsip2, Sox11, Macroh2a2, Sprr2e, Rara, Vrtn, Dnmt3l, Myh1, Mip, Rtn1, Zcchc3, Ankrd34c,
Prps2, Srpx2, Sptb, Pxdn, Ust, Pdpn, Nr6a1, Rtn4rl1, Rragd, Smo, Aff3, Ccl26, Surf1, Surf2, Fzd2, Alox15, Col8a1, Suv39h1, Leng9, Inha, Jph1, Eno3, Foxh1, Crabp2, Tmem98,
CLCA3P, Casp8, Sox4, Bcl11a, Mael, Oas2, Gpx8, Bnc2, Dnmt3b, Astn1, Csf2rb, Zic2, Mir218-1, Ankrd37, Id2, Rpl10l, Fkbp10, Nes, Unc5b, Sema6a, Trim36, Gadd45g, Acsm5, Ldoc1, Lef1,
Fbxw4, Nsmaf, Htr1b, Ripply1, Efnb2, Plcg2, Il2ra, Spta1, Tex101, Slc43a1, Sp140, Shroom4, Armcx6, Ttn, Gpa33, Ifnl2, Pdzk1, Ptk7, Wdr46, Nptx1, Neurod1, Gtsf1, Ddit4l, Nags, Cd96,
Kcnj3, Irs4, Clca1, Fndc4, Prkcb, Cachd1, Zp3, NR1I4, Sulf1, Inhba, Tmem150a, Rtn2, Rcbtb2, Zcwpw1, Cryga, Tek, Dcx, Egr1, Sfrp2, Got1l1, Krt33a, Lrp2, Dnmt3a, Ube2d1, Repin1,
Gal, Crmp1, Mta1, Serpine2, Cnn1, Plk2, Trpm2, Pim2, Tcfl5, Adm, Pla2g7, Ina, Nlrc4, Wt1, Dmrtb1, Apba2, Mir302d, Sall2, Ganc, Fzd7, Naprt, Krt6b, Dll3

Down-regulated or lower (219):
Acaa2, Acbd5, Acsl1, ADAM3A, Adgrd1, Adgrf2, Adgrg6, Aldh1l1, Ankrd49, Aqp3, Arhgap5, Atf3, Atp11a, Atp11c, Atp13a3, Atp1b1, Atp2b4, Atp8a1, Atrnl1, Atxn3, Calb2, Calcoco2, Calml4, Casp8ap2, Cdc42ep3,
Cep55, Cetn3, Cfap36, Chac1, Chpt1, Ckb, CKMT1A, Cntrl, Cops2, Cpsf4l, Crebrf, Crtac1, Csde1, Cst9, Cyp4x1, Dcp2, Ddr2, Dek, Dkk3, Dmxl1, Dnajc6, Dner, Echdc1, Echs1, Emc2,
Enpp4, Eogt, Erbin, Esco2, Etnk2, Fam81a, Fancm, Fbxo5, Fxyd4, Gabarapl2, Gabbr1, Gin1, Gjb3, Gjb5, Gmds, Gprc5d, Grik3, Gss, H19, H2ac1, Hcfc2, Hck, Hesx1, Hmgb4, Cpd,
Hormad2, Htra1, Ica1, Id4, Il1a, Inhbb, Itga9, Itpka, Jam2, Kbtbd8, Kcnc2, Kif18a, Kirrel1, Kit, Klf4, Klhdc7b, Klhl28, Kmt2c, Krt17, Large1, Lce3b, Lin28a, Lnpep, Lonrf1, Lrch2,
Lrpap1, Lrrd1, Lxn, Ly75, Macroh2a1, Malat1, Map2, Marchf7, Mbip, Mettl25, Mindy3, Mir182, Mir23b, Mir675, Mir7-1, Mitf, Mme, Mras, Ms4a5, Mx2, Nanog, Napsa, Nfib, Nid1, Nkain4,
Nrp2, Nuak1, Nup62cl, Ooep, Osgin2, Padi2, Pals1, Pcsk6, Pdcd10, Pdk4, Pgap6, Pigh, Pip4k2a, Plagl1, Pola1, Porcn, Pp2d1, Prdm14, Prkar2b, Prr13, Ptpn4, Ptprz1, Rbm47, Rev3l, Rnase9,
Rnf213, Rock2, Rpgr, Rsbn1, S100a10, Sacm1l, Sccpdh, Serpina6, Spic, Sfn, SGO2, Slc13a5, Slc15a1, Slc30a2, Slc39a11, Slc47a1, Slc52a3, Slc6a15, Slc7a1, Slco4c1, Slit2, Smad7, Smc2, Smc5, Smc6,
Smpdl3b, Sptbn2, Sstr2, St8sia1, Stard8, Strn3, Sucla2, TAAR3P, Taok1, Tbc1d13, Tbx3, Tcl1, Tet2, Tfap2c, Tfcp2l1, Tmbim1, Tmed5, Tmem200c, Tmem41b, Lcp1, Trak2, Trh, Trim23, TRIM75P, Trpa1,
Tubb3, Tyw5, Ube2a, Ube2v2, Ubxn11, Urgcp, Vegfa, Wdr45, Wfdc2, Wsb1, Zbtb1, Zbtb10, Zbtb44, Zc3hav1, Zfp36l1, Zfp42, Zfyve16, Zfyve9, Zyg11a
